Organism: Homo sapiens
Source: BioGRID ORCS
Library: Toronto Knockout version 3 (TKOv3) (CRISPRn, knockout, Cas9)
Format: Pool, positive and negative selection
Genes scored: 17300
Analysis: DrugZ
Hit criterion: Score.1 (Z-score) < -3.0 OR Score.1 (Z-score) > 6.0
Study: Olivieri M (2020), PMID 32649862

Hits (26):
- BCL2L1 (BCL2 like 1): Z-score -5.29
- AMBRA1 (autophagy and beclin 1 regulator 1): Z-score -4.31
- TSC1 (TSC complex subunit 1): Z-score -3.58
- STIP1 (stress induced phosphoprotein 1): Z-score -3.51
- LacZ: Z-score -3.27
- CSNK1A1 (casein kinase 1 alpha 1): Z-score -3.18
- PSMC3IP (PSMC3 interacting protein): Z-score -3.12
- CST2 (cystatin SA): Z-score -3.06
- OTUD5 (OTU deubiquitinase 5): Z-score -3.01
- DKC1 (dyskerin pseudouridine synthase 1): Z-score 6.04
- DIS3 (DIS3 exosome endoribonuclease and 3'-5' exoribonuclease): Z-score 6.08
- MOCS3 (molybdenum cofactor synthesis 3): Z-score 6.12
- WDR55 (WD repeat domain 55): Z-score 6.14
- RCL1 (RNA terminal phosphate cyclase like 1): Z-score 6.57
- GTF2H4 (general transcription factor IIH subunit 4): Z-score 6.93
- DOHH (deoxyhypusine hydroxylase): Z-score 7.39
- ERCC6 (ERCC excision repair 6, chromatin remodeling factor): Z-score 7.47
- ERCC4 (ERCC excision repair 4, endonuclease catalytic subunit): Z-score 8.81
- ERCC2 (ERCC excision repair 2, TFIIH core complex helicase subunit): Z-score 8.93
- ERCC5 (ERCC excision repair 5, endonuclease): Z-score 9.75
- UVSSA (UV stimulated scaffold protein A): Z-score 10.4
- XPA (XPA, DNA damage recognition and repair factor): Z-score 10.6
- GTF2H5 (general transcription factor IIH subunit 5): Z-score 11
- ERCC8 (ERCC excision repair 8, CSA ubiquitin ligase complex subunit): Z-score 12.2
- ERCC1 (ERCC excision repair 1, endonuclease non-catalytic subunit): Z-score 12.5
- WHR1 (winged helix repair factor 1): Z-score 12.8

Screen: Increased/decreased drug resistance in hTERT-RPE1, Trabectedin 1.0 nM
KO of genes with a negative Z-score confers sensitivity to drug KO of genes with a positive Z-score confers resistance to drug
Cells: hTERT-RPE1 (Retinal Pigment Epithelium Cell Line)
Setup: Drug Exposure, 18 Days, Trabectedin 1.0 nM
Phenotype: response to chemicals
